Gene list: 9hr thioacetamide
Species: Rattus norvegicus
Database: Enrichr library TG GATES 2020
Set type: genes differentially expressed in rat or human cells and tissues after a compound
Resource: https://toxico.nibiohn.go.jp/english/

Genes (1146):
Abat, Abcg5, Abhd14a, Abhd15, Abhd5, Abl2, Abt1, Abtb1, Abtb3, Acat2, Acbd4, Acd, Ackr3, Acly, Acot12, Acsl1, Acsl3, Actg1, Actr6, Acvr2a, Adamts7, Adarb1, Adck2, Adh4, Adipor2,
Adra1b, Adss1, Aebp2, Aen, Afg2b, Afmid, Aftph, Ago2, Ahctf1, Aimp1, Ajuba, AK3L2-PS, Ak6, Alas1, Aldh5a1, Aldoa, Alkbh1, Alkbh2, Alpl, Alyref, Anapc16, Ankrd13c, Ankrd46, Ano9, Anp32e,
Antxr2, Anxa2, Dao, Apaf1, Apex1, Appbp2, Por, Arhgap11a, Arhgap42, Arhgef26, Arid5a, Arih1, Arih2, Arrdc4, Arsa, Asf1a, Atad3a, Tat, Atf3, Atf4, Atg16l1, Atp11c, Atp6v1b2, Atxn7l1, Aurka,
Avpr1a, Axin2, B4galnt1, B4galt1, B4galt5, Bag5, Bambi, Batf2, Baz1a, Bcl10, BCL2A1A, Bcor, Bdh1, Bet1l, Bkgd, Bloc1s2, Bmal1, Bmf, Bod1, Bri3, Brix1, Btaf1, Btbd10, Btbd2, Btbd3,
Btbd9, Btg2, Btg3, Bysl, Bzw2, C1h19orf48, C2h1orf52, C5h1orf210, C5h1orf50, C5l1, Ca14, Ca8, Cab39, Cacna1d, Cacul1, Camlg, Camsap2, Cant1, Cblb, Cbll1, Ccar1, Ccdc117, Ccdc125, Ccdc25, Ccdc28a,
Ccdc86, Ccl22, Ccl26, Ccl3, Ccl4, Ccnb1, Ccnd2, Ccng1, Ccnyl1, Ccr1, Cd1d1, Cd320, Cd44, Cd53, Cd83, Cdc34, Cdc42se1, Cdc50b, Cdk17, Cdk18, Cdkn1a, Cdkn2aip, Cebpd, Cebpz, Cep170,
Cep76, Cgnl1, Ch25h, Chd1, Chd1l, Chi3l1, Chka, Chsy1, Cidec, Cinp, Cish, Cks2, Cldn10, Clic4, Clk1, Clock, Cnnm3, Coasy, Cobll1, Coq10a, Coro1a, Cotl1, Coxfa4l3, Cpped1, Cpsf6,
Crcp, Crebrf, Crebzf, Crem, Crip1, Crls1, Cryz, Csf3r, Csnk1a1, Csrnp1, Csrp2, Cst7, Cstf1, Cstf3, Ctc1, Ctdspl, Ctdspl2, Ctla2a, Ctps1, Cwc22, Cxcl1, Cxcl10, Cxcl11, Cxcl16, Cxcl9,
Cyba, Cyp17a1, Cyp2j3, Cyp4a8, Cyp4f4, Cyp51, Cyp7a1, Cyp8b1, Dapk1, Dbp, Dcaf6, Dcaf8, Dcun1d5, Ddhd1, Ddi2, Ddit3, Ddx18, Ddx21, Ddx27, Ddx39a, Ddx52, Decr1, Decr2, Deptor, Dglucy,
Dhcr7, Dhrs3, Dimt1, Dipk2a, Dkc1, Dlgap1, Dnajb9, Dock5, Dph5, Dpyd, Dram1, Dstl1, Dusp1, Dusp5, Dusp6, Dym, DYNLT1A, E2f5, Eaf1, Echdc1, Edn1, Ednra, Eed, Eef1e1, Eef2k,
Egr1, Egr2, Eif1-ps3, Eif1b, Eif2b1, Eif2b3, Eif2s1, EIF3J1, Eif4ebp3, Eif4g2, Elavl1, Elf1, Elmo3, Eloa, Elovl6, Eml4, Enpp2, Enpp4, Eola1, Epb41l1, Epha2, Erh, Ero1b, Esf1, Esrrg,
Etl4, Etnk2, Ets2, Exo5, Exoc5, Exosc1, Exosc5, Extl1, Ezr, Fabp12, Fabp5, Fam117b, Fam120b, Fam216a, Fam43a, Fam53c, Fam89a, Fam89b, Fam8a1, Farp2, Fasn, Fat1, Fbxl17l1, Fbxl5, Fbxo30,
Fbxo46, Fbxo5, Fbxo9, Fchsd2, Fcnb, Fdps, Fem1c, Fgfr1op2, Fgl2, Fig4, Filip1l, Fip1l1, Flii, Flvcr2, Fmo1, Fmo3, Fmo4, Fn3k, Foxa2, Foxa3, Foxh1, Foxo1, Foxo3, Foxp1, Frat2,
Frmd6, Frs2, Fubp1, Fzd1, G0s2, G3bp2, Gabpb1, Gadd45a, Gadd45b, Galm, Galnt2, Gar1, Gas5, Gbp2, Gbp7, Gde1, Gdf15, Glcci1, Glce, Gls, Gls2, Glyctk, GM20498, GM50478, Gmppb, Gnai3,
Gnat1, Gnb1l, Gnl2, Gnl3, Golt1b, Gorab, Got1, Gpam, Gpat4, Gpatch4, Gpbp1, Gphn, Gpr146, Gpt2, Grem2, Gsn, Gstm3, Gtf2f1, Gtf3c4, Gtpbp4, Gtse1, Gucy1b2, H1f0, H2ax, H6pd,
Hacl1, Hbegf, Hdac1, Hdac11, Hdhd3, Heatr1, Heatr3, Hectd2, Hes6, Hhex, Hmbs, Hmgcs1, Hmox1, Hnrnpa2b1, Hnrnpdl, Homer1, Hopx, Hps1, Hs2st1, Hsd17b2, Hsdl2, Hspa1a, Hspb8, Hycc2, Hykk,
Hyls1, Iars2, Icam1, Id1, Id2, Id4, Idi1, Ier2, Ier3, Ier5, Iffo2, IFI211, Ifi35, Ifnar2, Ifngr2, Ifrd1, Ift46, Igfbp1, Igsf6, Igtp, Il1b, Il1r1, Il2rg, Il33, Inhbb,
Inip, Insig2, Ipmk, Ipo7, Iqgap1, Irak1bp1, Irak2, Irf1, Irf2bpl, IRGM1, Irx1, Itga7, Itgal, Itprid2, Ivd, Jmjd6, Jpt1, Jun, Junb, Jund, Kalrn, Kansl1, Kansl2, Katna1, Kcnh1,
Kcnj8, Kctd15, Kctd6, Kdm2a, Kdm3a, Kdm5b, Kdm5c, Khdc4, Khnyn, Kiaa1191, Kif5b, Klc4, Klf12, Klf15, Klf4, Klf6, Klhdc7a, Kpna4, Krr1, Krt18, Kti12, Kyat3, Lama3, Lamtor3, Large1,
Lats1, Lcn2, Lcp1, Lgals3, Lgsn, Limk2, Lims2, Litaf, Llph, Lmo7, Lnx2, LOC100910424, LOC100912041, LOC100912093, LOC102546432, LOC102546572, LOC102547700, LOC102548988, LOC102550246, LOC102550824, LOC102552369, LOC102554026, LOC102555400, LOC134484068, Lonp2,
Lpin2, Lrat, Lratd2, Lrba, Lrig3, Lrp12, Lrrc20, Lrrc47, Lsp1, Ltv1, Luc7l1, Luc7l3, Lyar, Lypd8l1, Lysmd2, Lyst, Lyz2, Lzic, Macir, Mad1l1, Mafb, Maff, Mafk, Magohb, Mak16,
Mal2, Map2k6, Map3k12, Map4k4, Mapkapk2, Mapre1, Mat2a, Mbd1, Mcf2l, Mcl1, Mcm10, Mcoln1, Mdm2, Me1, Med10, Med13, Med21, Med7, Mettl15, Mettl16, Mex3c, MFAP1B, Mfsd2a, Mfsd6, Mga,
Mgam, Mgll, Mia3, Mier3, Mims2, Mindy3, Minpp1, Mitd1, Mknk2, Mmp14, Mpdz, Mphosph6, Mppe1, Mrm3, Mrpl47, Mrto4, Msmo1, Msn, Mtmr4, Mtmr7, Mybbp1a, Mybl1, Myc, Mylk, Myo1d,
Mzt1, N4bp1, N4bp2, N4bp2l1, Naa15, Naa20, Naa30, Naa40, Naga, Napsa, Nasp, Nat8, Nat8f4, Nat8f5, Ncdn, Nceh1, Ncoa5, Ndc1, Ndufaf4, Nek6, Neto2, Neurl3, Nfam1, Nfe2l2, Nfia,
Nfib, Nfkb1, Nfya, Nifk, Nip7, Nmral1, Nmrk1, Nnmt, Noa1, Noc2l, Noc4l, Nol8, Nol9, Nolc1, Nop14, Nop16, Nop56, Nop58, Nopchap1, Nprl2, Nr0b2, Nr1d1, Nr1i2, Nr1i3, Nr4a3,
Nr5a2, Nrbp2, Nrg1, Ntmt1, Nucleolin, Nudcd2, Nudt12, Nudt18, Nudt6, Nufip1, Nup153, Nup54, Nusap1, Nutf2, Nxt1, Oga, Olr1, Onecut2, Oplah, Opn3, Orc4, Oser1, Osgin1, Osgin2, Otud1,
Otud4, Otud6b, Oxld1, P4ha1, Pabpc1l2a, Pabpc4, Pafah1b2, Pak1ip1, Pald1, Paqr7, Pard6b, Parp16, Patj, Pawr, Paxbp1, Pcdh18, Pcf11, Pcgf3, Pcna, Pcp4l1, Pcsk9, Pde3b, Pde4b, Pde4dip, Pdgfa,
Pdk2, Pdk4, Pdp1, Pdrg1, Pdxdc1, Peli1, Pelo, Per2, Pex11a, Pfdn4, Pfkfb1, Pgam5, Pgcka1, Pgs1, Phax, Phc2, Phlda1, Phlda2, Phlda3, Phldb2, Phtf1, Pigu, Pinx1, Pkp2, Pla2g12a,
Plaur, Plcb1, Plce1, Plek, Plekhf1, Plin2, Plk2, Plpp3, Plscr1, Pmvk, Pnkp, Pnn, Pno1, Pnpla3, Polr1b, Polr1c, Polr1d, Polr1e, Polr1f, Polr2d, Polr3g, Poteml2, Ppan, Ppara, Ppargc1b,
Ppil1, Ppil4, Ppm1g, Ppm1k, Ppp1r10, Ppp1r15a, Ppp1r2, Ppp1r9b, Ppp2r1b, Ppp2r3a, Ppp4r3a, Pprc1, Prkdc, Prmt2ip, Prmt5, Procr, Proser2, Prpf3, Prpf38b, Prpf39, Prpf4b, Prr5, PRSS43, Psme4, Ptdss2,
Ptpn12, Ptpn21, Ptprc, Ptprd, Ptpro, Pvr, Pyroxd2, Rab17, Rab20, Rab21, Rab30, Rab32, Rab40b, Rabggta, Rabggtb, Rad17, Rai14, Rangap1, Rap2c, Rapgef4, Rars1, Rassf1, Rassf4, Rbbp9, Rbl2,
Rbm10, Rbm14, Rbm17, Rbm18, Rbm33, Rbm34, Rbm39, Rbm48, Rbpj, Rcan1, Rcn2, Rcor3, Rdx, Rem2, Reps1, Reps2, Resp18, Rfx7, RGD1559600, Rgs3, Rhbdf2, Rhob, Rhobtb1, Rhobtb3, Rictor,
Rif1, Riok2, Riok3, Ripk2, Ripk3, Rnd1, Rnd3, Rnf138, Rnf141, Rnf144b, Rnf170, Rnf20, Rnf4, Rnf8, Ro60, Rpa1, Rpf2, Rpp14, Rpp25, Rpp38, Rprm, Rpusd3, Rrp12, Rrp15, Rrp1b,
Rrp7a, Rrp8, Rrs1, RT1-Ba, RT1-Da, Rxra, Rxylt1, Rybp, S100a10, S100a11, S100a4, S100a6, Sall1, Samd4b, Sardh, Scly, Sdad1, Sde2, Sds, Sdsl, Sec22b, Sec63, Selenbp1, Selenoi, Sema4a,
Sema4g, Senp2, Senp6, Senp7, Serf1, Serpinb9, Sertad1, Setd7, Sez6, Sfpq, Sfxn5, Sh2b2, Sh2d4a, Sh3bp5, Sh3rf1, Shank2, Siae, Siah2, Sigmar1, Siral1, Skil, Slain2, Slc10a2, Slc13a2, Slc15a3,
Slc16a1, Slc16a12, Slc16a6, Slc1a2, Slc20a1, Slc22a23, Slc22a5, Slc22a8, Slc25a15, Slc25a21, Slc25a23, Slc25a42, Slc25a48, Slc25a51l1, Slc26a1, Slc2a9, Slc30a1, Slc30a7, Slc34a2, Slc35d2, Slc39a10, Slc39a6, Slc43a1, Slc46a3, Slc5a3,
Slc6a12, Slc6a6, Slc7a1, Slc7a6os, Slco1a4, Slco2b1, Smad5, Smagp, Smap2, Smarca2, Smarca5, Smim1, Smn1, Smoc1, Smpdl3a, Snap29, Snrpb2, Snrpd1, Snrpf, Snx14, Snx18, Sorbs3, Sowahc, Sox13, Spice1,
Spin4, Spink1, Sptlc2, Sptssa, Sqle, Srbd1, Add1, Srek1, Srfbp1, Srgn, Srpk1, Srsf11, Srsf2, Srxn1, Ss18, St8sia3, Stambpl1, Stard4, Stat3, Stk17b, Stk24, Stk40, Stn1, Stx6, Stxbp6,
Sulf2, Supt20h, Sv2b, Syncrip, Syne1, Synpo, Tab3, Taf1d, Taf4b, Tagap, Tap1, Tasor2, Tbpl1, Tcerg1, TCPM1, Tef, Terf2ip, Tex10, Tex30, Tfec, Tfpi2, Tfpt, Tfrc, Tgif1, Tgs1,
Thrb, TIC1, Tifa, Timcc, Timeless, Timm9, Timp1, Tiparp, Tlr4, Tma16, Tmcc3, Tmem106b, Tmem11, Tmem163, Tmem185b, Tmem39a, Tmem63b, Tmem68, Tmem86a, Tmem97, Tmlhe, Tnfaip2, Tnfaip3, Tnfrsf12a, Tnfrsf1a,
Tnfsf13, Tollip, Tomm20, Tomm70, Top1, Topbp1, Tor1aip2, Tp53bp2, Tp53i13, Tpm4, Tppp, Tra2a, Tra2b, Traf4, Trak1, Trappc11, Trib1, Trim14, Trim28, Trim65, Trmt10c, Trmt6, Trmt61a, Tsc22d2, Tsen15,
Tspan18, Tsr1, Tst, Ttc9c, Ttpal, Tuba4a, Tubb2a, Tubb4b, Tubb6, Txnl4b, Txnrd1, Tyw1, U2af1, Ubash3a, Ube2j2, Ube2n, Ube2s, Ube2v2, Ube3al1, Ubn1, Ubr2, Ubtd2, Ufd1, Ufl1, Ugcg,
Ugp2, Ugt2b34, Upp1, Usp1, Usp10, Usp2, Usp3, Usp36, Uspl1, Utp15, Utp18, Utp25, Utp3, Utp4, Utp6, Vasp, Vcan, Veph1, Vgll4, Vim, Vma22, Vnn1, Vps37a, Vps45, Vwa8,
Wapl, Wasf1, Wbp1l, Wdr12, Wdr3, Wdr43, Wdr74, Wdr75, Wdsub1, Whr1, Wrn, Wrnip1, Wsb1, Wtap, Wwc1, Wwc2, Wwc3, Xbp1, Xcl1, Xiap, Xpo1, Xylb, Xylt2, Ypel2, Yrdc,
Ythdc1, Ythdf2, Ywhah, Ywhaz, Yy1, Zbtb10, Zbtb11, Zbtb20, Zbtb35, Zbtb38, Zc3h15, Zc3h8, Zdhhc13, Zfand2a, Zfand5, Zfas1, Zfp148, Zfp207, Zfp280d, Zfp354a, Zfp36l2, Zfp410, Zfp467, Zfp568, Zfp593,
Zfp622, Zfp639, Zfp664, Zfp68, Zfp688, Zfp697, Zfp846, Zfr, Zfyve21, Zfyve9, Zhx2, Zkscan1, Zkscan3, Zmym1, Znhit3, Zswim1, Zswim6, Zyg11b, Zyx, Zzz3
